GPR160 knockdown 96h MCF7
Homo sapiens, Enrichr library L1000 Kinase and GPCR Perturbations

Set type: genes differentially expressed after knockdown, knockout, mutation or overexpression of the named gene
Resource: https://clue.io/

Up-regulated or higher (300):
LOC254896 RPL30 ANGEL1 LOC647070 SLC24A2 RIBC2 PENK ECHDC2 EXTL1 PAF1 PARP6 TXNRD3 OSM CHRDL1 RGS14 RXFP3 EIPR1 EWSR1 RPS4X SUSD5 KCNIP2 NARF SCP2 CMAHP ISG20L2
RPS10 ZMYM1 NRL ADARB1 PTGER1 RADX IL33R ARL4D RPL41 TMEM208 HYAL2 HERC6 PRX MARCHF7 ARR3 RPL7A DDX49 ETNK2 FAM149B1 DNM2 DGKI MGAT3 DECR2 PRPH2 STATH
ERGIC2 PLA2G1B CDH4 SATB1 SUGP1 CLEC3B FAS ACADS DKK2 LRRC40 TRAPPC6A HTR2C ZBTB32 CEBPZ ZNF253 ZBTB7C INSL6 LAMA1 HMGN5 C6orf62 GLE1 DESI1 SMPD2 RPL13P5 TAF1A
MAT1A VRK1 HEATR3 PPP6C LRRC47 KRT19P2 ONECUT2 MLLT10 EEF1A2 SS18L1 RBM26 EEF1A1 KRT84 ETV6 DLC1 NR4A1 CABP5 PCDHGA1 CCT8 SP140 FUT1 LCT SLC1A7 SACM1L PDE1B
ADRB2 SPTBN5 SLC17A9 CBR1 RPS15 NUP205 NDUFAF5 SMARCAL1 PRM2 TACR1 EIF2B4 EZH1 RNF138 RGR SPATA2 TUBA1C PLCH1 LRRC36 FLJ22184 PIAS2 GP2 PWP2 IQCE STRADA EPN3
ERVMER34-1 TREM1 KIR2DS3 LAMTOR5 UQCR10 COA1 GDPD5 CYP11A1 PSMC1 FAM32A TAF2 MYO3A PLAC1 CATSPERG PHF20L1 RHCE PMAIP1 MRPL42 PGC LRRC3 SCO2 GP5 MCOLN1 DHX34 RMC1
ME2 IDH3A FBXO42 ACR PAX9 FKBP6 NRF1 KIF2A GLP2R AHSA1 RPS6KA5 APAF1 RPL23AP32 CLXN MRPS16 LRRC8D TRIM66 GDF2 RALGPS2 ZNF710 MYLK CCDC40 IGSF1 VPS53 RCVRN
PCDHB6 ZBTB24 MAPK4 YY2 DNAI7 PI4K2A GABRG2 PFDN6 MED7 POU2F2 NPC1 XRCC1 LSP1 XYLB TSGA10 KCNG1 RPS18 RNGTT CLPB DFFB NMT1 COX7A2 SNRPG CCDC15 SIGLEC1
RPL35A SELENBP1 CD226 STN1 PPIA OTUD7B LRRC23 RERGL PSMD11 SAP30L TNIK ULK4 SLC25A42 KLF15 TNXB ZNF451 ASPSCR1 CSTF1 RREB1 NELFA NOS2 NCR2 EMC7 OR6A2 ABHD10
EPB41L4A ISOC1 SELENOP GFRA2 MPP2 SDHB CFAP74 DRC3 RIMS1 PRMT8 TRPM3 RAB28 RPS15A TNFSF15 ARHGEF11 LOC399904 LZTS1 LOC729164 IGHMBP2 PDHA1 PPP2R5A CHIA MRPS22 FOXJ1 KHDC4
EML3 PRR7 PSME3 KPNA5 ALK PIH1D1 OR2H2 ABHD18 MPIG6B USP39 OCLM BAIAP2 CREG1 GPR171 CCL13 DNAH6 GPLD1 RPL23A CHAT PDE10A OTUD4 PPFIA3 ZNF512B RBM38 HMGB1
ETF1 C8A FSCN3 BSDC1 PRKCG PRKN DRD2 ANKMY1 GGCX TONSL OGFR MAP2K2 PSMC5 PTTG3P EDRF1 CPSF1 GP6 UBR7 POU3F3 BNIP3 ICAM4 KCTD7 INSIG1 IGHA1 NASP

Down-regulated or lower (300):
ITM2B, MAPK8IP2, TMOD1, BCL3, CACNA1S, PVT1, CAMK2B, SLC25A16, RNF187, NAGK, ZNF280A, ABCB6, BPHL, SLC19A3, MBOAT7, DPY19L1, ART4, ZNF224, CCL27, GALK1, SBF1, ZNF668, HCP5, TMEM259, ZZZ3,
H2BC3, SPACA1, ARSD, HABP4, DCHS2, H2BC15, TNFRSF4, CACNA1A, GABARAPL2, PGLYRP4, TLN2, HTN3, MGRN1, CIC, BORA, CDC5L, GPR32, FAIM2, SLC12A3, TGFB2, WNT6, ARHGAP1, VAMP8, PSG7, VSX1,
BAG6, SLC11A2, NFYB, MASP1, SCNN1G, IRGC, KAT2A, EBI3, FZR1, PYGB, HIVEP2, FOXH1, FSCN2, ITPA, ITGB3, HAND2, RNPEPL1, EPHA5, IGHG1, SF3B4, ADAM2, FOLH1, ENOPH1, SLC44A1, DMXL1,
CRYBG2, SZRD1, FOSL2, IGHD, FGF5, GPR157, FOXC2, GPR45, AMDHD2, TRPC3, PML, FGGY, CREB1, WDR4, PER1, SOX14, RUSF1, TAS2R4, FSTL4, RPL34, PRR14L, CYLC1, KCNF1, PHAF1, TNFSF18,
ARHGAP33, PPP4C, POLDIP3, RPL7, EFNA2, POGK, NPAS1, INPP1, PIK3IP1, RECQL5, ZNF212, NFKB2, OR3A2, OR1E1, LOC100127972, NPAS2, COL7A1, FGF6, NPR1, GOLGA8G, CDK5RAP3, CHMP1A, MAPKAPK2, CAMK2A, HIF1AN,
CDC50A, ECH1, CHORDC1, MSC, DTX2, APLP2, GRM1, GORASP2, WNT4, ZNF701, OR5I1, ELMO2, FLRT1, WASHC3, KRTAP2-4, BCL7C, TBC1D1, IKZF2, GABARAP, PANX1, H4C13, H2BC14, CLTA, RBX1, PTPRA,
HECW1, ZDHHC17, PSMD2, MASP2, KAT6A, CDHR5, ZNF771, ABL2, METTL18, GET3, KIF1A, LOC441601, H1-1, ADAM15, CRYGA, SOX30, CACNA1F, RBPJL, PKNOX2, NTN3, FOXB1, CNR2, PTPRU, WASHC4, RIPK2,
MTHFS, ALG13, SLC31A2, THAP1, HBB, KLF7, ANKRD2, NECTIN1, THSD7A, LMAN2, ELF4, METRN, YEATS2, SIRT6, WNT8B, VIPR2, GRN, NPAT, TCP1, PDGFB, SAV1, RSPH6A, N4BP3, EXOSC4, TMEFF1,
TNIP1, RNLS, TMC6, UGT2B28, TRMT61A, JAK3, HTN1, FAM131B, CHRNA2, PTDSS2, MDM4, BCR, IQSEC2, GNG3, MRAS, ALPK1, CROCC, GPATCH4, CAND1, TWF1, SLC49A3, BAZ2A, SORBS3, FGFR1, RERE,
ZNF592, CCDC22, TARBP2, TCIM, ST8SIA4, UBE2D1, B4GALT7, TSKS, PHOX2A, RAX, MOS, RAP2A, ACKR2, FADS3, UBOX5, RBMY2FP, NOL10, ADRA1A, INPP5K, DRG2, SLC28A3, ACTR1B, TYW2, CADPS, C1QL1,
GMEB2, SPRY4, ZKSCAN1, DOK3, CYP20A1, PTGDR, KCNJ10, LPAR4, DAZAP1, CACNG5, MILR1, ZNF239, ZFPL1, DBT, CALCR, MNT, TSPO2, DKFZP434C153, LOC100507164, EOGT, ELK3, PELP1, TP53I11, ASIC4, MTHFR,
ABO, F7, BTD, KCNC1, LMX1B, RIF1, KRT8, SMARCC2, ALDOAP2, ARID5A, KRT35, CYP7B1, RAD23A, DAZAP2, ADGRB1, ZBTB7A, NUP85, DPY19L4, TG, MYH3, POU3F4, MEGF9, CXCR5, TXNDC9, KLHL22
